Organism: Homo sapiens
Source: Enrichr library Sciplex Drug Perturbation Signatures 2025
Set type: genes differentially expressed after treatment with a drug or compound
Resource: https://jaspar.elixir.no/

Up-regulated or higher (498):
PARP1, SACK1H, TMTC3, OASL, WAC, PHIP, NFAT5, MAPK1IP1L, TOB1, NR2F2, ITGB5, DCP1A, TBC1D9B, ABHD11, CSPP1, ZHX3, GSTK1, SH3BP5, SEPTIN9, ACTR2, PRAG1, PRKD2, ABHD12, SNRPD3, MECP2,
ACAP2, MRPS21, ZFAND6, MYL12A, PTGES2, DLG5, TNIP1, GRHL2, MACC1, CLIC4, SMG1, TUFT1, MYH9, XPO1, CCL5, DDHD1, SEPTIN11, ARID3A, WWTR1, STX5, PPL, RABEP1, TRIM56, CPNE3, DYNC1I2,
PACS1, SRSF3, TRIM33, SLC7A1, SMURF1, ARF4, SLC35D4, TNRC18, GTF3C3, NT5C2, MTSS1, SDCCAG8, RBL1, BMPR1A, RBM33, USP12, CEMIP2, ACTN4, PDIA3, VMP1, JUP, SCAI, STK35, AUTS2, AHCTF1,
CTSD, PIGU, TRAPPC9, PDZRN3, CAPZA1, BMP7, NEBL, PATJ, SLC4A8, ZDHHC20, PKIB, COPA, LRCH3, NPRL3, PTGFRN, TRNAU1AP, MSH3, CTBP2, RNF19A, GPAA1, BMPR1B, PTPN12, LYPLA1, FOXA1, ZBTB4,
ZFP36L1, ATP13A3, ELP2, RHPN2, NUCKS1, APBB2, FOXO1, RTF2, CDK14, MKRN1, SUFU, TANK, ABHD2, LSR, SIDT1, ADNP, IRS2, RBM47, RRM2B, PEDS1, INTS14, TMED10, HMCN1, SCYL1, ERBIN,
EML4, FBXW7, LARP1, SEC62, SEC16A, CYB561, RDX, SEC13, MYH14, CDH15, GRID1, ATXN7, CSNK2A2, EGR3, SMAD3, ESR1, GREB1, RPS3, DCAF4, SERINC5, NLK, SETD7, THBS1, SFXN2, VPS45,
GATA3, AP1G1, EP300, CDV3, TNPO1, SFSWAP, PPP2CB, MPP7, MADD, MYO1E, CHST15, PTPRA, KCNH8, CTNNA1, IRS1, ZMYM5, LCMT1, ANXA2, TRIM37, TUBD1, EEIG1, NBEA, SRSF4, SHTN1, TSEN2,
ANKRD12, LNX2, ITPR2, TLK1, PPP4R3A, PPP3CA, MAPK8IP3, SOS2, RAPGEFL1, SPTLC2, IGSF3, KMT5B, MYL12B, SLTM, SPC24, UGDH, CD151, IMMP2L, EXT1, NECTIN2, ATP2B1, SLC44A1, ULK1, FAM217B, ERBB4,
TMEM117, LDAH, LDLRAD4, MLPH, ACSS3, GLUL, CHD8, HIF1A, CMYA5, RAB14, ARHGAP12, MDM2, TMEM87A, HSPB1, IER2, WWOX, PIAS1, SDK1, PARD6B, KIF20B, CDC42BPA, LRMDA, RPL8, TPM4, NPC1,
GNB1, SACK1B, PLEKHA6, YARS1, R3HDM1, TTC3, POGZ, PTMA, SSR1, ATOSA, NINL, GOLGA4, CDC42BPB, DHX9, SLC30A5, PSD4, ERBB3, CASP8AP2, KRT8, AP4E1, WWP1, TRPS1, ZNF75D, SUGP2, CDK6,
GPRC5A, PALLD, PTPN3, SREBF2, PKM, FBXO28, D2HGDH, ZNF148, KPNA4, EIF4G3, PPP2R2A, DDB1, TBL1XR1, ZNF280C, POLR2A, PARN, ECT2, SLC19A2, PLEC, CBFA2T2, BBS4, TFF3, XPR1, FNDC3A, CLASP1,
CNNM2, MLLT10, VAV3, LOC102724023, SQSTM1, KLHL12, SLC6A14, PHLDB2, EZR, RHEB, MED4, SPOPL, SRRM2, SH3D19, ZBTB38, BCAS3, PGK1, TSPAN12, CLPTM1, ATP6V0D1, ZMYND8, ADAM10, ZNF83, SLC4A7, TMEM120B,
SURF4, SLC25A25, RETREG2, TTC28, LGALS12, CDC14A, MPHOSPH9, EEIG2, MAML3, TRIM24, PRDX5, RARS1, STAU1, SPNS1, YWHAZ, SMARCA2, RAB20, OS9, DDX60, DSTN, MLLT3, MACF1, ZNF429, B4GALT1, COX5B,
ST6GALNAC2, SUMF1, RAB10, SCCPDH, UBE2G1, LGALS3, BRD4, IQGAP1, MTG2, FAF1, FASN, PLCD3, GOLGB1, PBX1, NUDCD3, UBE2H, ABCA12, LARP4, TMBIM6, KMT2D, SULF2, ELAPOR2, BTAF1, MICU1, SLC12A2,
BCAS1, SLC3A2, FOXJ3, IER3, MARCKS, ETF1, GPATCH2, TXNIP, UBE2R2, ECHS1, ESCO1, FAM222B, HECTD1, EVL, ZNF654, SCUBE2, JAK1, VWA8, SFXN1, HACD2, ZNF331, FKBP4, KRT18, EPN2, UBTD1,
BLTP2, GSN, BMS1, FNBP4, MED12, TRIP12, VGLL4, ATG14, ASS1, ZFP64, OFD1, TBC1D12, PAN3, RIGI, DOK7, USP32, NCAPG2, DSPP, CTTNBP2NL, SRFBP1, ENOX2, GOT2, RPS9, MARK4, LARP4B,
DIP2C, IRF2BP2, SLC25A30, HACD3, PMEPA1, ARHGAP24, CUEDC1, PER2, HOOK2, FAXDC2, CYRIB, RABGAP1, GALNT11, SIPA1L3, SYTL2, LLGL2, CLTCL1, BCAS2, C1QTNF6, DNAJB6, SERPINA3, LRCH1, AHNAK, ARF1, SERINC3,
ZNF367, SHANK2, PBRM1, NFE2L2, PRSS23, CD2AP, CRK, ABCC5, MYO5C, MAP3K1, EIF2AK3, PIP5K1A, SSH2, EPS15, ARIH1, CALM2, FOS, RPS7, HUWE1, RAB3GAP1, TET3, GPCPD1, WDR26, UGCG, CPSF1,
CD63, PTPN14, SAMD12, TBC1D8, SECISBP2L, ANKRD52, SPAG1, KAZN, RALGAPA2, VIPAS39, SMU1, APOD, SMYD3, MGLL, FYCO1, MCM5, GPD2, SHOC2, PARP4, IREB2, UBR4, TBC1D4, ATP5F1D, SLC25A2, DIPK2A,
ZNF2, NEDD9, PCSK6, ACVR1, ALDH7A1, KRABD5, LAMA5, TMEM150C, TASP1, ADAMTS19, SCAMP2, RTN3, RPS21, XBP1, NCOA3, NIBAN2, MAP4, ARFGEF2, ZER1, BCOR, SPTSSB, MACROD2, PPA1

Down-regulated or lower (499):
ADIPOR2, TMEM160, PITPNA, THADA, KDM5B, TFF1, PPM1G, TCF12, ENO1, TPD52L2, ACTN1, RPS6KB1, ASCC3, ST8SIA6, BRCC3, NPAS3, MAML2, MAU2, MRPS27, HCFC1, CUX1, MUC1, GNG12, NCKAP5, HNRNPA1,
ADAM17, TRIM28, SLC25A3, ARHGAP35, PTRH2, GFRA1, TRPM7, ARF3, AOPEP, USP9X, UTRN, OGDH, P4HB, ZMYM2, HERC4, RPLP1, VTI1A, SHPRH, WDR45, WASHC5, FARP1, YWHAQ, MIS18BP1, NSMCE2, DNAJC22,
PITPNB, HNRNPUL1, CDC42SE2, ADCY9, DDX6, RICTOR, ASPM, AGO3, AP1M2, SRMS, CPA6, SYNE2, MPHOSPH10, TUBB, DNAJC1, PIGL, RPL31, EPHA6, ZNF652, UIMC1, ARL15, CBX1, TIAM1, PCED1B, GAPDH,
PDS5B, SEC23A, SENP5, GSE1, MZT2A, SCD, HS6ST3, TUG1, BPTF, PSMD12, DOCK1, SEPTIN6, RPS19, KYNU, NOP58, PTK2, PABPC1, RPRD2, CCT3, SKAP2, GPC6, RPL37A, SND1, UVRAG, LRIG1,
LRP1B, PEX14, BRCA1, PFKL, NAALADL2, GMDS, MCM6, NHSL1, CAMTA1, HNRNPAB, ECPAS, VPS13B, ROCK2, ZNF107, INVS, CNKSR3, LSM14A, GNAS, PEAK1, NEMF, GTF2I, SERBP1, TAF3, NAP1L4, CORO1B,
STARD7, PCCA, MAN1A1, RPLP2, ARB2A, ZFR, EIF5AL1, ABTB2, TENM3, ATAD2, EDF1, PMP22, RASSF8, CLINT1, XYLT1, PRKDC, YWHAE, SLC7A5, SET, ALMS1, MAP3K9, CCN5, PLXNA4, SLF2, NUFIP2,
RAD23A, RPLP0, ATXN1, FBXL17, TANC2, CD24, CDK17, PPCDC, ANKRD17, OPA3, MARCHF6, BTBD7, VPS72, FBL, STX6, E2F6, RBM25, DNAJA3, AK1, GNGT1, VPS13C, AAK1, RPL19, SQLE, CELSR1,
TCF3, RPS5, RERG, ZNRF3, HDLBP, ATP5F1C, AP2M1, RPS15, UBR5, BOD1L1, RSL1D1, RPL7, NASP, UBAC2, RAP1B, BLTP3A, MAGI3, GULP1, RPL28, CLDN3, RPS12, HDGFL3, ANAPC16, TOP6BL, SAP30BP,
CSNK1G1, EMC10, SLC35F5, WWC1, LIN9, RBM4, WDR73, GNA14, PPP1R12B, HLA-E, SKA2, ACACA, TMEM184B, CHLSN, STK24, CCSER1, RNF121, CHCHD3, FRYL, GALC, CAMKMT, TP53, KAT6B, LDLR, UBE2D2,
PTPRF, ATRAID, CERCAM, SSR4, DNAJC3, PLOD1, IGFBP5, FAM20B, ARL8B, MON2, FANCD2, RPL32, TRAPPC8, ACSL3, UBR3, FUCA2, UGGT1, SBNO1, N4BP1, BCL2, RPS8, NME1, ZNF718, FLNA, PCDH7,
FANCC, VOPP1, HSPA5, RPS15A, PNISR, BMPR2, BABAM2, RTN4, FBXO42, IGFBP4, MCTS1, MOB1A, DDX46, NUMB, DBF4, PLEKHA5, ZNF800, TUFM, RPL7A, RPL39, ZC3H14, CEP95, CALCR, SPATA13, STX16,
THOC2, SLC1A5, RABL6, NRCAM, MAPK9, MBTD1, ADAR, RPS6KA5, PLAA, RDH11, RPL30, PRELID1, FBRSL1, RPAP2, ATXN2, AMFR, GRN, TAF15, TAGLN2, TMEM178B, AKAP1, AGR2, ASXL2, RAD21, MARK3,
KIAA1671, IL10RB, AKAP11, ANKRD11, TIMM50, CCDC12, SATB2, MRTFA, DCP2, SPG7, EEF1B2, H2AC6, EZH2, MBOAT2, ATP8B1, PPP2R5E, REV3L, UTP4, CA12, NDUFAB1, ZDHHC9, ZNF638, EEF1D, DNAJC5, NHLRC2,
EIF3A, USP8, APLP2, TMEM184A, ATAD2B, RAD51B, LARGE1, RPS6, RPL35, TMOD3, PTGES3, ARTN, RPL12, LRP10, TULP4, BAZ1A, SLC38A1, DNASE1L1, ISG15, TBL1X, NAA10, POLA1, GALNT10, ST3GAL3, STAT1,
DTNA, ZNF277, CDC123, RPL7L1, CALM1, HSP90AB1, MED13L, KIF18A, PPP1R12A, CPSF2, CENPP, UBAP2, RPS14, TMEM135, MALRD1, KMT2A, RBM39, PPM1H, LMAN2, SLC39A6, PDSS2, TMX1, CSDE1, PPM1D, ZDHHC12,
PPP4R1, VKORC1L1, GNPTAB, FGF12, RPL4, MAP3K20, INPP4B, PHACTR4, RPL38, RBBP6, MED13, HSP90AA1, AP3B1, PREX1, PCSK2, SMIM14, SPINT1, GRB2, MSI2, RMND5B, ZNF207, FGF13, TPM3, FZR1, ACTG1,
CEBPZ, CORO7-PAM16, TMEM9, AKAP13, HELZ2, RPL23A, SEMA3C, CSTPP1, RACK1, KDELR2, PRRC2B, TPR, DAAM1, HMGB1, XPO6, RAB31, KITLG, CANX, KPNB1, FOXP1, PSMC2, METTL2A, VTA1, STX8, ATP11A,
SNRPD2, NUCB2, FLNB, MAST2, PARD3, GPATCH8, AGTPBP1, XRCC6, CLTC, RPS11, LRRC58, PGRMC2, IGF1R, HAT1, SRPK2, EIF5, HSPH1, LRBA, PPIG, TNPO2, SMC4, ZCCHC7, NPEPPS, FLOT1, SCAPER,
CATSPER2, PIEZO1, VPS53, PBX3, NSD1, POTEF, RPS2, SLC35E1, EEF1A2, H3-3B, UBQLN1, TSR1, SLC25A21, SCLT1, LRPPRC, PRR11, FTH1, RGS6, EIF2AK2, SNW1, TCERG1, KDM2A, RBPJ, PSMD1, TP53BP1,
IFI6, MORC2, SSR3, RASGRP1, XIAP, PHB1, POLK, TRIP11, FBXW2, TTC17, NRDC, KLHL25, CSE1L, SYNJ2, MRPL13, SMIM44, CHD7, BAZ2A, PCNT, CENPK, ZNF217, ALKBH5, CSNK1D, NARS2

Gene list: MCF7 FILGOTINIB 10NM 24H
